Gene set: CPC003 PC3 24H-gp 1a-10.0
Species: Homo sapiens
Database: Enrichr library LINCS L1000 Chem Pert
Set type: genes differentially expressed after treatment with a drug or compound
Resource: https://clue.io/

Up-regulated or higher (18):
ERG, IER3IP1, MIIP, CORO1A, IL16, PHKB, PLEKHH3, C6orf62, CASP1, CNOT3, BBS4, CNOT8, APOE, DCAF11, NEU2, CCDC91, DIPK2B, ARHGAP28

Down-regulated or lower (6):
- IPPK (inositol-pentakisphosphate 2-kinase)
- OXCT1 (3-oxoacid CoA-transferase 1)
- KCNK15 (potassium two pore domain channel subfamily K member 15)
- LHCGR (luteinizing hormone/choriogonadotropin receptor)
- ADAMTS7 (ADAM metallopeptidase with thrombospondin type 1 motif 7)
- KLHL27 (kelch like family member 27)
